CPC016 NEU 24H-BRD-K80348542-10.0
Homo sapiens, Enrichr library LINCS L1000 Chem Pert

Set type: genes differentially expressed after treatment with a drug or compound
Resource: https://clue.io/

Up-regulated or higher (111):
- ACTMAP (actin maturation protease)
- ADRB1 (adrenoceptor beta 1)
- AKAP6 (A-kinase anchoring protein 6)
- AMBN (ameloblastin)
- APLP2 (amyloid beta precursor like protein 2)
- ARHGEF2 (Rho/Rac guanine nucleotide exchange factor 2)
- ARID4B (AT-rich interaction domain 4B)
- ARRB2 (arrestin beta 2)
- ASAP3 (ArfGAP with SH3 domain, ankyrin repeat and PH domain 3)
- ATAD3A (ATPase family AAA domain containing 3A)
- ATP2A3 (ATPase sarcoplasmic/endoplasmic reticulum Ca2+ transporting 3)
- BCAN (brevican)
- BCL7A (BAF chromatin remodeling complex subunit BCL7A)
- BGN (biglycan)
- BMP4 (bone morphogenetic protein 4)
- BRAP (BRCA1 associated protein)
- BTC (betacellulin)
- C1orf54 (chromosome 1 open reading frame 54)
- C3 (complement C3)
- C3AR1 (complement C3a receptor 1)
- C6orf62 (chromosome 6 open reading frame 62)
- CA4 (carbonic anhydrase 4)
- CALCB (calcitonin related polypeptide beta)
- CALM1 (calmodulin 1)
- CCDC33 (coiled-coil domain containing 33)
- CCL18 (C-C motif chemokine ligand 18)
- CCND2 (cyclin D2)
- CD44 (CD44 molecule (IN blood group))
- CENPF (centromere protein F)
- CHST3 (carbohydrate sulfotransferase 3)
- CLPP (caseinolytic mitochondrial matrix peptidase proteolytic subunit)
- COL5A3 (collagen type V alpha 3 chain)
- COQ8A (coenzyme Q8A)
- CPS1 (carbamoyl-phosphate synthase 1)
- CRHR1 (corticotropin releasing hormone receptor 1)
- CSRP2 (cysteine and glycine rich protein 2)
- CTBP2 (C-terminal binding protein 2)
- CX3CR1 (C-X3-C motif chemokine receptor 1)
- CYP2C18 (cytochrome P450 family 2 subfamily C member 18)
- DCT (dopachrome tautomerase)
- DDIT4 (DNA damage inducible transcript 4)
- DDT (D-dopachrome tautomerase)
- DKK3 (dickkopf Wnt signaling pathway inhibitor 3)
- DNASE2 (deoxyribonuclease 2, lysosomal)
- DOP1A (DOP1 leucine zipper like protein A)
- DPEP1 (dipeptidase 1)
- DPP6 (dipeptidyl peptidase like 6)
- DUSP1 (dual specificity phosphatase 1)
- EED (embryonic ectoderm development)
- EGFR (epidermal growth factor receptor)
- EI24 (EI24 autophagy associated transmembrane protein)
- FGF5 (fibroblast growth factor 5)
- FOXF1 (forkhead box F1)
- GAPDH (glyceraldehyde-3-phosphate dehydrogenase)
- GCFC2 (GC-rich sequence DNA-binding factor 2)
- GFRA2 (GDNF family receptor alpha 2)
- GIN1 (gypsy retrotransposon integrase 1)
- GINS2 (GINS complex subunit 2)
- GP9 (glycoprotein IX platelet)
- GRIK2 (glutamate ionotropic receptor kainate type subunit 2)
- GRIK5 (glutamate ionotropic receptor kainate type subunit 5)
- GUCA1B (guanylate cyclase activator 1B)
- GUCY1B1 (guanylate cyclase 1 soluble subunit beta 1)
- GUCY1B2 (guanylate cyclase 1 soluble subunit beta 2 (pseudogene))
- H2BC21 (H2B clustered histone 21)
- HDAC6 (histone deacetylase 6)
- HDGFL3 (HDGF like 3)
- HFE (homeostatic iron regulator)
- HOMER2 (homer scaffold protein 2)
- HSPG2 (heparan sulfate proteoglycan 2)
- HTATSF1 (HIV-1 Tat specific factor 1)
- IKBKB (inhibitor of nuclear factor kappa B kinase subunit beta)
- IL27RA (interleukin 27 receptor subunit alpha)
- ITPR1 (inositol 1,4,5-trisphosphate receptor type 1)
- JADE2 (jade family PHD finger 2)
- JPT2 (Jupiter microtubule associated homolog 2)
- KCNK1 (potassium two pore domain channel subfamily K member 1)
- KCNS3 (potassium voltage-gated channel modifier subfamily S member 3)
- KIF5C (kinesin family member 5C)
- KLHL21 (kelch like family member 21)
- KYAT3 (kynurenine aminotransferase 3)
- MTCL1 (microtubule crosslinking factor 1)
- NALF2 (NALCN channel auxiliary factor 2)
- NFE2L2 (NFE2 like bZIP transcription factor 2)
- NFIB (nuclear factor I B)
- NPAS2 (neuronal PAS domain protein 2)
- NPC1 (NPC intracellular cholesterol transporter 1)
- NPHS1 (NPHS1 adhesion molecule, nephrin)
- NPHS2 (NPHS2 stomatin family member, podocin)
- ODR4 (odr-4 GPCR localization factor homolog)
- OR10J1 (olfactory receptor family 10 subfamily J member 1)
- OSGIN1 (oxidative stress induced growth inhibitor 1)
- P4HA2 (prolyl 4-hydroxylase subunit alpha 2)
- PRR15L (proline rich 15 like)
- PWP1 (PWP1 homolog, endonuclein)
- RASA1 (RAS p21 protein activator 1)
- REX1BD (required for excision 1-B domain containing)
- RFC2 (replication factor C subunit 2)
- SACM1L (SAC1 like phosphatidylinositide phosphatase)
- SERPINA6 (serpin family A member 6)
- SKIC2 (SKI2 subunit of superkiller complex)
- SLC35A1 (solute carrier family 35 member A1)
- SMC1A (structural maintenance of chromosomes 1A)
- SOX11 (SRY-box transcription factor 11)
- SPTAN1 (spectrin alpha, non-erythrocytic 1)
- SYK (spleen associated tyrosine kinase)
- TIMP2 (TIMP metallopeptidase inhibitor 2)
- URI1 (URI1 prefoldin like chaperone)
- UTP14A (UTP14A small subunit processome component)
- ZNF10 (zinc finger protein 10)
- ZNF589 (zinc finger protein 589)

Down-regulated or lower (153):
ABCD3, ACO2, ACSF2, ADAR, AGK, AJAP1, AKR7A2, ANK1, APOBEC1, APPBP2, ASGR2, ATP2C1, ATXN10, BICC1, BICD1, BMP7, BRCA2, C1GALT1, CA12, CALM3, CALR, CALY, CASC3, CASQ2, CAST,
CBFA2T2, CBLL1, CCDC144A, CCHCR1, CCNC, CD44, CD63, CDC16, CDC20, CDC42, CEACAM5, CELF2, CENPC, CENPN, CENPS, CHD5, CHML, CHPF2, CHRDL1, CIB2, CIZ1, CLCN7, CLOCK, CLPX, CLTA,
CLTCL1, CNOT4, CNTNAP2, COA1, CREB3L1, CRHR2, CRISP3, CRK, CRYBB1, CTSE, CTTN, DBR1, DCAF11, DLGAP1, DLGAP4, DNMT3A, DOCK6, DSG2, DTX3, DYNC2LI1, ECHDC1, EFCAB11, EHD2, EIF1AX, EML3,
EPAS1, EPHX2, EPS15, EPX, ERAL1, ERO1B, ETHE1, FAM182B, FAM222B, FAM86B1, FBLN1, FERMT2, FZD9, GAPDH, GBE1, GFPT1, GNB5, GPR85, GRM1, GTF2E2, H2BC12, HEY1, HFE, HMGA2, HMGN5,
HNRNPD, HNRNPL, HSPA13, HUS1, IER3, ILK, INSRR, ITM2B, KCNK7, KCNQ2, KIFBP, KLHL20, KLHL27, KPNB1, KXD1, LIG3, MAB21L1, MIA2, MOG, MTFR1, NAXD, NDUFAF7, NUCB1, PDE4DIP, PGRMC1,
PLS1, PLSCR1, PPFIBP2, PPIA, PRDX6, PSEN1, PTMA, RAI14, RENBP, RPL39L, SEC61A2, SIGLEC8, SMYD3, SNCA, SNTB2, SPICE1, SPIDR, STAT3, SYNGR3, TANC2, TMEM258, TNK2, TSEN2, WDR26, WDR83OS,
WWOX, ZNF329, ZNF365
